Gene set: 4d fluoxetine hydrochloride
Species: Rattus norvegicus
Database: Enrichr library TG GATES 2020
Set type: genes differentially expressed in rat or human cells and tissues after a compound
Resource: https://toxico.nibiohn.go.jp/english/

Genes (91):
- Acat2 (acetyl-CoA acetyltransferase 2)
- Acsl5 (acyl-CoA synthetase long-chain family member 5)
- Adamts1 (ADAM metallopeptidase with thrombospondin type 1 motif, 1)
- Ago1 (argonaute RISC component 1)
- Akr1b15 (aldo-keto reductase family 1 member B15)
- Alas1 (5'-aminolevulinate synthase 1)
- Aldh1b1 (aldehyde dehydrogenase 1 family, member B1)
- Apol9a (apolipoprotein L9a)
- Por (cytochrome p450 oxidoreductase)
- Arl4a (ARF like GTPase 4A)
- BCL2A1A
- Ca2 (carbonic anhydrase 2)
- Ca8 (carbonic anhydrase 8)
- Cavin3 (caveolae associated protein 3)
- Ccna2 (cyclin A2)
- Ccnb1 (cyclin B1)
- Ccnb2 (cyclin B2)
- Cdc14a (cell division cycle 14A)
- Cdc20 (cell division cycle 20)
- Cdca2 (cell division cycle associated 2)
- Cdkn1a (cyclin-dependent kinase inhibitor 1A)
- Cdkn3 (cyclin-dependent kinase inhibitor 3)
- Cebpb (CCAAT/enhancer binding protein beta)
- Cenpf (centromere protein F)
- Cers6 (ceramide synthase 6)
- Chek1 (checkpoint kinase 1)
- Cmc1 (C-x(9)-C motif containing 1)
- Cyp1a1 (cytochrome P450, family 1, subfamily a, polypeptide 1)
- Cyp8b1 (cytochrome P450 family 8 subfamily B member 1)
- Dact1 (dishevelled-binding antagonist of beta-catenin 1)
- Dact2 (dishevelled-binding antagonist of beta-catenin 2)
- Ddhd1 (DDHD domain containing 1)
- Ect2 (epithelial cell transforming 2)
- Lbp (lipopolysaccharide binding protein)
- Eif4ebp2 (eukaryotic translation initiation factor 4E binding protein 2)
- Enc1 (ectodermal-neural cortex 1)
- Gpx2 (glutathione peroxidase 2)
- Hhex (hematopoietically expressed homeobox)
- Hmmr (hyaluronan-mediated motility receptor)
- Il1b (interleukin 1 beta)
- Iqgap3 (IQ motif containing GTPase activating protein 3)
- Jund (JunD proto-oncogene, AP-1 transcription factor subunit)
- Kif20a (kinesin family member 20A)
- Kif22 (kinesin family member 22)
- Klhl25 (kelch-like family member 25)
- Klrg1 (killer cell lectin like receptor G1)
- Knstrn (kinetochore-localized astrin/SPAG5 binding protein)
- Cdk1 (cyclin-dependent kinase 1)
- LOC102553917
- Mdc1 (mediator of DNA damage checkpoint 1)
- Mfsd2a (MFSD2 lysolipid transporter A, lysophospholipid)
- Mki67 (marker of proliferation Ki-67)
- Mpzl2 (myelin protein zero-like 2)
- Nfil3 (nuclear factor, interleukin 3 regulated)
- Nox4 (NADPH oxidase 4)
- Nr0b2 (nuclear receptor subfamily 0, group B, member 2)
- Nusap1 (nucleolar and spindle associated protein 1)
- Oas1a (2'-5' oligoadenylate synthetase 1A)
- Omd (osteomodulin)
- Pclaf (PCNA clamp associated factor)
- Pcp4l1 (Purkinje cell protein 4-like 1)
- Pdk4 (pyruvate dehydrogenase kinase 4)
- Pim3 (Pim-3 proto-oncogene, serine/threonine kinase)
- Pla2g2a (phospholipase A2 group IIA)
- Pmepa1 (prostate transmembrane protein, androgen induced 1)
- Proser2 (proline and serine rich 2)
- Pxmp4 (peroxisomal membrane protein 4)
- Rasgef1b (RasGEF domain family, member 1B)
- Rell1 (RELT-like 1)
- Rtp3 (receptor (chemosensory) transporter protein 3)
- Slc25a32 (solute carrier family 25 member 32)
- Slco1a4 (solute carrier organic anion transporter family, member 1a4)
- Slco1a6 (solute carrier organic anion transporter family, member 1a6)
- Spc25 (SPC25 component of NDC80 kinetochore complex)
- Spring1 (SREBF pathway regulator in golgi 1)
- Tagln (transgelin)
- Tm7sf2 (transmembrane 7 superfamily member 2)
- Tnfrsf9 (TNF receptor superfamily member 9)
- Trim59 (tripartite motif-containing 59)
- Tsc22d3 (TSC22 domain family, member 3)
- Tsku (tsukushi, small leucine rich proteoglycan)
- Ttk (Ttk protein kinase)
- Tubb6 (tubulin, beta 6 class V)
- Uba5 (ubiquitin-like modifier activating enzyme 5)
- Ubd (ubiquitin like modifier D)
- Ube2c (ubiquitin-conjugating enzyme E2C)
- Usp2 (ubiquitin specific peptidase 2)
- Vgll4 (vestigial-like family member 4)
- Vim (vimentin)
- Zfp189 (zinc finger protein 189)
- Zfp354a (zinc finger protein 354A)
